Organism: Homo sapiens
Source: Enrichr library Sciplex Drug Perturbation Signatures 2025
Set type: genes differentially expressed after treatment with a drug or compound
Resource: https://jaspar.elixir.no/

Up-regulated or higher (500):
LOC112694756, ZNF75D, SMARCC1, CDK8, COBLL1, MAVS, COA1, TERF1, PAFAH1B1, NAXE, ITSN1, EPB41L5, PLK2, MINDY2, EYA2, TPD52, NAALADL2, ZCCHC7, DSCAM, GIPC1, ANP32A, KAT6B, RNF4, NIPSNAP1, MYO5C,
ARTN, EEF2, NRDC, CA12, RPS2, PKM, MACROD1, NR2C1, TAF4, CEP350, CLSPN, SMARCB1, NIPBL, ENO1, PCM1, IVD, CSDE1, HERC4, ZMIZ1, TXNL4B, ASAP1, GMDS, ZCCHC8, HSP90AB1, CPA6,
GNAS, LLPH, PSMA4, COL12A1, ZNF148, NSMCE2, EXOC1, FOXK2, GCLC, SET, PSMB4, TASOR2, CLU, CYP20A1, CACNA1D, HECTD1, KIF2A, RDX, NUCKS1, NONO, SFTPA2, PKN2, PRRC2C, HNRNPD, ARHGAP11A,
PRICKLE2, ATMIN, SMG1, COX5B, DCAF7, SACK1H, ASAP2, RAP2C, IGSF3, DTNA, ARL15, PACSIN2, UBE2H, HDAC8, PCNX1, SOX4, SPSB1, CKAP5, RPL7A, FASN, IRF3, RPSA, RNASEH2C, TUBD1, SSBP2,
MAP3K1, NOP56, ERBB3, RPLP1, VCP, ZNF33A, RPS18, MDH2, MAST4, PAPSS2, PDPK1, DIAPH1, PRKDC, ZFP36L1, UBN1, SULF2, NCOR2, STK39, DCAF10, ZNF43, SIN3A, JPT1, BCAS2, ZFR, PPP1R13B,
IPPK, IQGAP1, SMARCD2, CDC42, TUBGCP2, TP53, ZNF516, TCEAL4, PPIA, RPS20, ADAMTS19, NPEPPS, RAB22A, THOC7, L2HGDH, ZNF138, DDX49, CCT4, NIN, KMT2A, MRPL40, DHX34, COX8A, BMERB1, SLC12A2,
USP48, NUSAP1, ZFC3H1, RBM3, TMEM167A, PIK3R1, RPS21, HSPA8, BASP1, SIVA1, HEATR1, SCARB2, PDPR, BRI3BP, IPO7, ADAR, LGALS3, PPIP5K2, BSG, EFNA5, JAK1, TLK2, TOM1L1, PRR11, RPL37A,
PTPRA, PTMA, PHF14, AKIRIN1, PSTPIP2, ARID5B, BMPR2, TUT7, PRDM4, RPL32, TMEM245, POLG2, FLNB, UBE3C, ZMYM5, CRTC1, SMAD3, IFT43, LONRF2, GNPDA1, GINM1, CDC123, OGA, DYNC2I2, RPL11,
CLN8, H3-3B, BACE1, SUMO2, POTEF, RPS23, WDR59, HDLBP, SMIM44, RBPJ, BCL2, RPS24, GDE1, TTF2, VPS54, SERPINA2, RPS15, PTBP1, CEP120, KRT19, RALGAPA2, COPB2, MB21D2, DAD1, DNAH14,
UBL4A, ARFGEF2, MYO9A, CCT7, DCAKD, ZNF787, UBR2, PAIP2, GABPB2, GID8, ZFHX3, PPM1G, NSD1, EHD1, RPS12, EEF1D, SYNGR2, YME1L1, DDX24, SBF2, ZKSCAN1, GTF2IRD1, UBR4, SYT12, MTDH,
SENP5, USP37, PSMD6, HMGN1, FAM174B, MCFD2, PLEKHB2, YWHAB, GAPDH, NRP1, ZNF430, TJP2, VPS72, HID1, GNAQ, CBFA2T3, TMEM63A, SPC24, CBFA2T2, PITRM1, RABGAP1L, DNM2, PUS7, MYO1D, CDPF1,
RPL14, FTO, GRHL2, SFI1, NAV1, PDAP1, RPS5, NEDD4L, EMP2, ARHGAP24, YTHDF1, CHD8, EFTUD2, TRIO, ARRDC1, SAMD1, SLTM, LARP1, RPL13A, DNAJC21, RPS27A, BCLAF1, FNBP1, RPS17, RSL24D1,
CAMSAP2, HIPK2, FLNA, RPL18, NECTIN2, CDK12, SAMD4A, MRPL13, AZIN1, RPS3, ZYG11B, ERBB4, RPS19, CXXC5, CLDN4, PSMB7, SEPTIN11, PTGES2, NDUFA10, MED13, PERP, ATP9A, ZNF652, RPL36, GPATCH2L,
TNRC6C, PPM1A, PEBP1, SLC6A14, PABPC1, BLTP2, EPHA4, PKIB, THRAP3, ZFP36L2, RPL30, CD63, MYO19, EEF1B2, TRIM33, DHCR24, MCM7, NASP, MAP4, NHERF1, NIBAN2, SERPINA3, TMEM64, DNAJC15, PHC3,
ABCC3, TUBA1B, ADD1, KTN1, APP, CLTC, SEC62, CLSTN1, RAB1B, RPL7L1, GSE1, CAMSAP1, APBB2, MED12, BCL2L1, CENPB, PTPRK, ZC3H4, UBN2, DNAJC9, MUC1, GAPVD1, CALM1, QKI, STX8,
LPCAT3, TSLIG1, APRT, HSP90AA1, ADNP, HRNR, CCDC57, EIF4G3, ACTG1, SF3B1, SRPK2, RAB31, IARS1, CTCF, BMP7, SH3BGRL3, KIF13A, PRPF8, CSE1L, FBXL18, KAT7, PLEC, EHMT1, PEX26, RNF213,
SIPA1L2, BCAS3, NHSL1, RPS9, CDKAL1, ATG4B, PRLR, NXNL2, CTTN, PRDX2, SBNO1, TTC19, KMT5B, H1-10, PPL, DNASE1, SS18L1, WWOX, YLPM1, NF1, TMSB10, STARD10, ASTN2, MYL12B, TNPO1,
YWHAG, TRAP1, RAB40C, STMN1, RPS29, VIRMA, LRRC58, HM13, PCLAF, CUX1, RHOD, SH3GL1, HSP90B1, TBC1D9B, MYO1B, RPL35, RPS28, PPP1R12B, TPX2, KHSRP, ATF5, SPINT2, SERBP1, LRRC59, ZSWIM6,
RPN1, UPF3B, ZNF217, ITPRID2, RFX1, MTSS1, RPL8, NCAPG2, RPL29, PSMA7, MGAT5, NFIB, ITGB4, CKAP4, KSR2, CORO1B, PUM1, DAZAP1, NCAM2, PSMD12, DENND4C, RPL36A, UBL3, ANAPC11, GRB2,
DEK, DMXL2, VAV2, SLC44A1, ZNF703, LRP1B, RPL35A, CHMP4B, ADAM15, MRPS34, MYH14, DBNDD1, EIF2AK1, PSMD2, FARS2, BAZ1B, MACF1, MZT2A, RPLP0, KHDRBS1, MCM6, ANAPC5, RCC2, ZC3H3, PPP2R2C

Down-regulated or lower (499):
GOLGA2, PHPT1, ATAD2B, HLTF, HS3ST3A1, MPHOSPH9, THADA, SUFU, PALS1, TMTC3, THEM6, ZC3H13, NRG3, RGS6, HSPB1, RERG, CHCHD3, IPO11, SIK3, EPPK1, FCHSD2, SRSF4, DSPP, ATF7IP2, RAD51B,
TP53INP1, S100A11, ERC2, PTEN, MACROD2, TPM4, CNOT6L, BPTF, ACTR2, ISG15, NUMA1, SHOC2, HDGFL3, DNAJC5, D2HGDH, TRPM7, BRIP1, YIPF2, MKI67, SDK1, ALCAM, KBTBD2, PCYT1A, N4BP2L2, NALF1,
SLC39A11, TUG1, TMEM59, SCD, PPP4R2, BAZ2A, ZNF331, SSH2, RBM39, PLXDC2, SON, TACC3, VPS13D, MUC16, ARFGEF1, FKBP3, NGLY1, APPBP2, NSD2, MSRB2, EXOC6B, MAPRE1, PIGU, YAP1, DIPK2A,
ITGB1, TRRAP, SFXN2, SIRT2, PSD3, DGCR2, DIP2A, MUSK, SERINC5, RIN2, FOXP1, CDV3, HNRNPF, NAV2, PILRB, HIVEP3, FGF13, TXNIP, MTPN, PPP6R2, EXOC4, RALGAPA1, CALCR, YY1, XRCC6,
MED13L, PLCB4, YWHAQ, CCDC88C, NT5C2, METTL8, LDLRAD3, CBL, MMP16, CELF1, GFRA1, LGALS3BP, ESYT1, PPM1L, SH3BP5, NSUN2, IGF1R, DLG5, PRKAG2, NEBL, OLA1, CUL5, CNKSR3, KRR1, TBC1D9,
ATIC, CACYBP, PPHLN1, FUS, TM9SF4, ZNF83, ITPK1, BAZ1A, AMMECR1L, MSI2, PPP1R21, DNMBP, FBXO36, RTF2, PNKD, CDC42BPA, CDK13, RNF13, CERS6, SLC39A6, THRB, SHARPIN, ZER1, KDM5B, GNGT1,
SYNE2, WWTR1, ITFG1, ASCC3, PDS5B, CCDC12, KIAA1671, RPL31, PDIA6, ULK4, LDOC1, SCAF11, PIGT, UBQLN1, TMEM150C, SIPA1L3, KIAA0319L, XPO4, PPP4R3B, TNRC18, PHF12, GALNT3, GLG1, SRBD1, SOS1,
ROBO1, SUCLA2, LGR4, OSGIN2, TMEM65, ZC3H14, ADCY9, LLGL2, VPS13B, UBE2E2, ESRP1, AVL9, SETX, DNAJB6, MIS18BP1, CGN, CALR, RC3H1, HNRNPU, HELZ2, NCOA2, RBMX, EPHA6, IDI1, EEIG2,
CADPS2, RFX7, STRN3, PPM1H, MAP3K5, ARID2, PGCKA1, MYADM, RUFY1, SLC7A2, PTK2, PRRC2B, RPRD2, IFI6, AGAP1, RUNX1, PARD6B, CYB5B, APOD, MIPOL1, PLEKHA5, TMED10, UGGT2, TOP2B, ATL3,
RSRC1, SRRT, CPLANE1, B4GALT1, DOC2A, MAPK6, INO80E, ACTN1, CST3, CLSTN2, ZNRF3, TFB2M, NIPAL2, GOLGB1, MAP3K3, GUSB, TMPRSS4, FRMD5, FOXO3, CREBBP, SAE1, ADAM10, CAPN8, PTCD3, SRGAP1,
HACD3, BICDL1, PPP2R2A, SLC38A1, AK1, PPM1E, UBALD1, IRX3, TFF3, SLC25A29, TBC1D30, MDN1, DTNBP1, SCUBE2, ITGB6, SENP6, ELF2, MSMO1, ASPH, NCOA3, VGLL4, DNAJC2, NMD3, MCM10, GNA14,
LYPLA1, POLR2A, EAPP, MFSD12, RBFOX2, PLOD3, ARID1B, LSM14A, YTHDC1, PARD3, ZNF789, ATRNL1, EVL, RASA2, PRKCE, WDHD1, LITAF, BCAS1, SND1, FBXL17, BRD10, NT5DC3, OCIAD1, SPATS2L, MSH3,
SKP1, NPRL3, GALNT10, RBM47, NFX1, CLIC4, CPSF6, ARHGEF11, YBX3, TAC4, REV3L, KDM2A, ADARB1, GFOD1, PCCB, PHTF2, ACVR1, ATP8A2, NEDD4, RNF26, KDM6A, GREB1, ATP2B1, VWA8, ERGIC1,
HNRNPC, MAP4K3, SHTN1, TRAPPC6B, MAP3K7, THOC2, AP2S1, CYFIP1, CEP55, CCSER1, ERH, METTL15, MYB, CACNG4, ATXN1, IDH2, AKAP9, ARHGEF28, GLUL, AKAP13, RABGAP1, PDSS2, HNRNPR, IGFBP5, THAP4,
SLC12A9, TRIP11, MTR, GTF3C2, RHPN2, MKLN1, ANKRD36C, SLC19A1, ESR1, RAP1GDS1, DNAJC7, BRD4, ANKRD13C, STXBP3, KRT18, KANSL2, ANKMY1, LNPEP, EPN2, CERS4, SINHCAF, MBTPS1, COX6B1, ZBTB4, TTC6,
CMSS1, PROC, PPP6C, AGR3, SEMA3C, PARP6, ARIH1, FBXW7, PRC1, SNX29, SETD5, PROSER2, SVIL, SLC7A1, VMP1, PPP2R5E, TRIM44, RTN4RL1, DIDO1, SACK1B, PSMC5, MSH2, ESYT2, TMEM260, RANBP17,
SLC24A3, MAPK1IP1L, UBXN4, HCK, RNF38, MAN2A1, SUCO, PDIA4, WSB1, PPA2, ILF3, PDE6D, GRINA, XPOT, BIRC6, SCFD2, ERO1A, MALRD1, ZNF367, ERBIN, MRPS25, FNBP4, ABL1, MIDEAS, NCOR1,
CHD6, SPATS2, GREB1L, ACACA, ENOSF1, DOCK1, USP34, CCNL1, TMCC1, WAPL, CLIP1, RTN3, TYW1, RSBN1L, WAC, SNX14, TSC22D1, RBM15, FAM13B, UBR3, SPIRE1, SSR2, CCNY, XPO5, STAT5B,
STT3A, AHCTF1, PER2, SYCP2, CUL3, HIF1A, ILRUN, HNRNPA2B1, THSD4, PKP4, CANX, EPHA7, CASK, XYLT1, TBC1D22A, PISD, NCOA6, TOM1L2, UVRAG, DGKH, PCNT, RHEB, NBEA, ATP6V1C1, ZMYM2,
TRIM37, MTHFD1, CBX4, RSF1, WEE1, ATM, AGR2, GNL3L, WWP1, CADM1, LMTK2, MAP3K2, SRGAP2, NDUFA13, NAP1L4, PICALM, AREG, SYT10, CENPT, AFG2A, ERN1, FANCI, LDLR, SMIM14

Gene set: MCF7 CELECOXIB 100NM 24H
